Gene list: Piperazine
Species: Homo sapiens
Database: Enrichr library LINCS L1000 Chem Pert Consensus Sigs
Set type: genes differentially expressed after treatment with a drug or compound
Resource: https://maayanlab.cloud/sigcom-lincs/#/Download

Up-regulated or higher (245):
ACOT7, ACSM3, ACTA2, ADD3, AEBP1, AGT, AHNAK, AKAP12, AKT3, ALDH8A1, ANXA6, AOC1, APOBEC3B, APOBEC3G, AQP1, AREG, ARG1, ARPP19, ASCL1, ASPN, ASRGL1, ATP11B, ATP2B2, BATF3, BLNK,
BMP4, C5AR1, CACNA1D, CALB1, CAMK2N1, CARMIL1, CAST, CCDC47, CCNA1, CCND2, CCP110, CD93, CDC42, CDC42SE1, CDKN1B, CEACAM1, CEBPD, CHD7, CLDN8, CLPX, CLSTN1, CLTB, CNN3, COBLL1, COL10A1,
COL11A1, COL5A2, COL9A2, CORO2B, COTL1, CRELD2, CTNNB1, CYBB, DDAH1, DDB2, DEFB1, DEPP1, DHCR7, DIPK1A, DKK1, DKK3, DLST, DNAJA3, DNAJC7, DRC9, E2F2, ECHDC2, EFHC2, EIF2S3, EIF5A,
EPCAM, ERAP1, ERAP2, ERBB2, ERBB4, EREG, F12, F3, FABP7, FAM131A, FAM171A1, FCN1, FEZ1, FKBP10, FKBP9, FOLR1, FOXC1, FRY, GBP1, GFAP, GGH, GLDC, GOLM1, GRAMD1C, GRIA2,
GTPBP4, HAL, HIRA, HLA-DQA1, HNRNPA3, HOXA5, HSP90B1, HSPA5, IARS2, IFI6, IFIT1, IGFBP2, IL1RN, INHBA, IRF8, ISG15, ITGBL1, JUP, KCNJ16, KLK10, KRT23, LAMA4, LAMC1, LEF1, LGALS3,
LMNB1, LPL, LTBP1, LXN, LY75, MAMLD1, MANSC1, MAP4K4, MARCKS, MAVS, MBNL1, MCTP1, MED13L, MELK, MEOX2, MGP, MICAL2, MLEC, MPO, MXRA5, MYO5A, MYO6, NAB1, NAV2, NEDD9,
NETO2, NID1, NMT1, NNMT, NRIP3, NUDT4, OAT, OLR1, P2RX4, PALMD, PDAP1, PDCD4, PDE4B, PDIA3, PEG3, PELI1, PFDN6, PFKM, PIN1, PLAAT3, PLPPR4, PLS3, PLXNA2, PON2, POSTN,
PPM1B, PPOX, PRAME, PRMT1, PROM1, PRPF19, PRSS3, PSTPIP2, PTPRA, QKI, RABGAP1L, RAD23B, RAI14, RASGRP3, RGS2, RPL10, RPP38, RRM2, RRP12, S100A10, S100B, SAMSN1, SDF2L1, SEC14L1, SELL,
SERPINA6, SFMBT1, SH3YL1, SLC26A2, SLC37A4, SLC3A1, SLC7A7, SMURF2, SORL1, SOSTDC1, SOX9, SPATS2L, SPRED2, SPTSSA, STAT1, STK10, STT3A, SULF1, TAF15, TAP2, TARDBP, TBC1D8, THBS1, TLE4, TMEM47,
TP53I3, TPD52L2, TRAP1, TYMS, UBE2C, UNC119B, USP3, VCAM1, VCAN, VDR, VTCN1, WEE1, WIPF2, WSB1, ZBTB38, ZFP36L2, ZIC1, ZNF266, ZNF586, ZNF83

Down-regulated or lower (246):
ABHD4 ABHD6 ABL1 ACAA2 ACTA1 ACTC1 ADGRG2 AGA AKR1B1 AKR1B10 AKR1C1 AKR1C2 ALB ALDH2 ALDH3B2 ANKRD10 ANPEP AOPEP APOC1 APOE AQP3 ARMCX2 ASMTL ATF5 ATP2A3
ATP6V1D AURKB BAD BAMBI BCAT1 BNIP3 BST2 CA2 CAV1 CCK CCL2 CCN1 CD38 CD40 CD53 CD55 CD9 CDKN1C CEBPA CEBPB CGRRF1 CHRDL1 CLEC2B CLGN COL4A5
COL7A1 COX17 CPB1 CPE CPVL CREG1 CSK CSRP2 CSTA DAD1 DAP DCK DCPH1 DES DHRS2 DLK1 DNMT3B DSP DUOX2 ECM1 EDN3 EGLN3 EMID1 ENPP1 ERLIN2
ESR1 F2RL1 FABP4 FABP5 FBXO21 FDX1 FGF13 FRZB FTL FZD2 GADD45A GAS1 GCG GCH1 GNAI1 GNLY GPER1 GPNMB GREB1 GRHPR GSTT1 GSTZ1 HBB HK2 HMG20B
HSPA1A HSPB7 HSPB8 HTR3A ID2 ID3 IGF1 IL32 IMPA1 IPO13 IRS1 ITPR1 JADE2 KAT6B KLF2 KYNU L1TD1 LDB2 LIN28A LITAF LOXL2 LRP10 LRP4 LSM5 LTB
LTBP4 LYPD3 LYZ MAGEA1 MAGEA12 MAGEA3 MAGEA6 MAN2A1 MARCKSL1 MATN2 MB MBOAT7 MDK MEIS1 MET MLPH MME MSRB1 MT1X MTRR MUC4 MUC5B MYBPC1 MYLK MYOT
NELL2 NR0B1 NUPR1 OLFM1 OXCT1 P3H2 PBX1 PCSK1 PDE2A PDHX PIP PLAC8 PLCB1 PLPP3 PMAIP1 PMM2 PODXL POLD4 POLE2 POLR3G POU2AF1 PPP1R3C PRKCB PRSS21 PSIP1
PTGDS PTGES PTN PXDN RAMP1 RARRES2 RCBTB1 RFNG RGS13 RPA3 RRAGD RYBP S100A2 S100A8 SCG5 SELENBP1 SELENOP SEMA3C SERPINB3 SERPINB4 SERPINE2 SHISAL1 SIK1 SIRT1 SLC16A1
SLC1A1 SLC1A5 SLC25A13 SLC38A1 SLC39A6 SLC39A8 SLC47A1 SLC4A2 SLC6A8 SLC7A11 SLIT2 SNCA SNX7 SOCS1 SOCS3 SORBS2 SQSTM1 SRGN ST6GALNAC2 SUPV3L1 SYNJ2 SYT1 TBX3 TCN1 TCTA
TDP2 TENT4A TFF1 TFF3 TFPI TGFBI TMEM100 TMEM14B TMEM164 TMEM45A TPSAB1 TPSB2 TRIM16 TSC22D1 TSPAN8 VLDLR WASHC4 XPO7 ZDHHC13 ZHX2 ZNF395
